# IRX6 SIRNA MDAMB231 HUMAN GSE79586 RNASEQ UP

Organism: Homo sapiens
Source: ChEA3 benchmark signatures
Content: genes that go up after a single transcription factor is knocked out, knocked down or overexpressed (GEO study)

Genes (325):
EIF4G2, EPRS1, IARS1, SMURF2, NRBP1, SEC61A1, B3GNT5, SPRY4, EMP1, ITGA5, MKNK2, CST1, PTP4A2, RPL35, EIF2S2, RPLP0, TMED10, ANKRD52, ARF1, CLIC1, ARPC2, AREG, ACTB, TNRC6A, RAD23B,
DPP9, BTN3A3, F2RL1, HLA-DPA1, CD74, YWHAE, RPL9P8, DHCR7, DCAF7, RSL24D1, SLC1A5, SYNGR2, NIBAN2, RPS29, SLC9A7, CSNK1A1, TWF1, STAT3, SQSTM1, WDR1, ADAM8, TMED5, SLC6A6, GARS1, RPL27A,
RPS6, MSMO1, LDHA, TMBIM6, HLA-DRB1, PPP1R18, NRAS, HMGA2, ICAM1, TUBA1B, TPI1, NFE2L1, RPL41, PAFAH1B2, FNDC3B, DNAJB1, SDC4, RPS3, HMGCR, PTGES3, TMBIM1, ANTXR2, FDPS, INSIG1, TPM4,
CALM1, YBX1, TMSB4X, EHF, BIRC3, LAMC2, CHCHD2, CCT6A, UBC, PRPF8, DCP2, SLC2A3, YWHAZ, SH2B3, PSMA6, NT5E, AP2S1, MCL1, AGO2, EIF4A1, PA2G4, EEF2, ERRFI1, RPL15, PGK1,
MCFD2, TGFBR1, RPS3A, RPS13, MET, AVL9, ACTR3, ARRDC3, ATP13A2, THBD, MT2A, PXDN, RPL30, VDAC1, RPL27, NAMPT, PLAT, RAN, ADAMTS9, ABCA1, SLC16A3, CAP1, FTL, GALNT6, MRFAP1,
RPL29, CALM3, OTUB2, PANK3, S100A6, NCOR2, JPT2, ERO1A, HLA-DRA, CCT5, PFKP, ARL6IP5, CCT3, KCTD20, GPX1, SLC20A1, RPL18A, IRAK1, PDIA4, CNN2, PSMD2, RPL8, EIF4EBP2, PTX3, FLNA,
CARS1, G3BP2, FADS2, EHD1, SHMT2, SLC37A2, MAP1B, ASPH, SERPINE1, TM4SF1, CXCL8, GNAI2, GAPDH, DSTN, TPT1, LRRC59, HSPA5, CALR, LGALS1, CST3, SLC43A3, PGAM4, ALDOA, RPL39, QSOX1,
YWHAG, JAG1, ITGA2, MORF4L1, ERH, EFHD2, ATP2B1, IGF2R, SSR2, LDHB, MICB, COL18A1, TMED9, LAMB3, MYL6, H3-3B, LDLR, SFXN1, HNRNPC, PDIA6, PLEC, CD82, COLGALT1, PRPF38B, TSC22D1,
MAPRE1, VCL, PKM, E2F7, RNASE12, RPL36AL, MAPK6, MARS1, DNAJB6, XPOT, CDS2, YOD1, P4HB, EPHA2, EIF1, ADAM19, CAPN2, SARS2, HDGF, SRPRA, KPNA2, NCEH1, MYBL2, KRT19, IGFBP4,
LITAF, ASNS, DYNC1H1, COL5A1, P4HA2, CSF1, FTH1, RPS15A, CDK6, LBR, BNIP3, DDIT4, HSP90AA1, PLIN3, PPIA, PGM1, BZW1, ATP5F1B, CYP51A1, SAA1, MTRNR2L12, RCAN1, RPSA, PTBP3, ACSL4,
PCSK9, KLHDC3, HMGCS1, S100A9, CDCP1, ATP1B1, EIF4B, NPM1, AARS1, RDH11, PPIF, SSR3, HM13, ARPC1A, ESAM, JPT1, SEMA4B, ECE1, GMFB, ANXA6, PPIB, PFN1, MMP14, BSG, HMGA1,
CAPZA1, MTRNR2L8, HYOU1, CANX, BNIP3L, TFRC, WARS1, STK40, TMSB10, FERMT2, PDIA3, TNFRSF10B, SERBP1, ARF6, S100A10, PLAU, RPL32, PSAT1, RPS24, DUSP5, ARHGDIA, LIMK1, EIF5A, RPLP2, PHC2,
SLC22A5, GALNT1, HSPA9, EIF4G1, PLXNB2, S100A11, SERPINH1, RPL36, EIF3C, RHOC, DICER1, CDV3, OAZ1, MAP4K4, RPS21, ELL2, ACLY, IER3, SEMA7A, TGFBR2, UBE2D3, UBA52, VCP, NECTIN2, HSPA8
